PRKACA CPC006 CORL23 6H:BRD-A04706586-236-01-7:10
Homo sapiens, KEA3, L1000FWD kinase drug targets library

Content: genes that change under drugs that target the kinase (L1000)

Genes (402):
AAK1, ABAT, ABCA1, ABLIM1, ACLY, ACTA2, ADAM10, ADAM19, ADGRG2, ADH1B, ADM, ADORA2B, AGA, AGR2, AHNAK, AHR, AIF1, AKAP12, AKR1C3, AKR7A2, ALDH3B2, ANG, ANXA3, ANXA4, AOX1,
AP1S1, APOBEC3G, ARF1, ARFIP2, ARG2, ARHGAP32, ARHGEF6, ASMTL, ASPH, ATF4, ATP6V1D, BBOX1, BCHE, BGN, BSG, BSPRY, C1D, CA1, CA12, CA2, CADM1, CANX, CAPNS1, CASP10, CCL4,
CCNB1, CCND2, CD24, CD37, CD40, CD44, CD9, CD93, CDKN1B, CDV3, CEACAM1, CHPT1, CHST11, CLPTM1, CLTB, CNN2, CNPY3, COCH, COG2, COL3A1, COL6A2, COXFA4, CRK, CSRP1, CTSH,
CTSK, CTSO, CTSW, CTSZ, CTTN, CUL5, CUX2, CXCL12, CXCL9, CYB561, CYB5R2, CYP1B1, CYTL1, DAAM2, DAPK3, DCT, DDX17, DDX21, DDX3Y, DDX52, DEGS1, DES, DLK1, DNAJB1, DNAJB14,
DNM1L, DTX4, EIF2S3, EIF4E, EIF4G1, EIF5, ELAVL1, ELF1, ELMO2, ELN, EMILIN1, EMP1, ENC1, ENO1, ENPEP, ENPP2, EPB41L3, EPB41L4B, ESRP1, ETS1, ETV5, EYA1, F3, FABP4, FABP5,
FANCL, FBLN1, FEZ1, FGFBP1, FGFR3, FKBP1A, FKBP9, FMO1, FNTA, FOLR1, FPGS, FXR1, FXYD3, GALC, GALNT11, GATM, GDF15, GDI2, GLUL, GMPR, GNAL, GPI, GPX4, GPX7, GSDME,
GSTM3, GSTT1, GYG2, H2AX, HBE1, HEPH, HGF, HGSNAT, HIGD2A, HMG20B, HMGCS2, HMGN4, HMOX1, HPGD, HRAS, HSPA2, HSPA8, HSPB1, HSPD1, HSPE1, ID4, IFI6, IFITM3, IFRD2, IGFBP1,
IGFBP2, IGFBP7, IGHM, IGKC, IMPDH2, INSR, ITGA6, ITM2A, JAG1, KCNK3, KCNMA1, KLF6, KLK5, KRT15, LAMA3, LAMP3, LAPTM4B, LARP1, LARP4B, LCN2, LCP1, LDOC1, LEF1, LGR5, LOX,
LRP2, LRRFIP1, LTA4H, LTB, LTF, LY6E, MAB21L2, MAFF, MAGED2, MALL, MAP2K2, MAPKAPK5, MAPT, MARCKS, MBD2, MCAM, MDFIC, MDK, ME2, MEAF6, MED21, MERTK, METTL9, MIOS, MKNK2,
MLLT11, MMP7, MN1, MSLN, MSMB, MT1E, MXRA7, MYBL1, MYBPC1, NCAPD3, NEBL, NEFH, NELL2, NFKBIA, NHERF1, NID2, NIPSNAP2, NNMT, NPDC1, NPM1, NPTX2, NQO1, NR0B1, NSL1, NXN,
OAZ2, OLFM4, OLFML2A, OSBPL1A, OXA1L, OXCT1, OXTR, PABPN1, PAK1, PAK1IP1, PAWR, PCP4, PDE10A, PDE4D, PDGFC, PDLIM5, PDZRN4, PEBP1, PEG10, PENK, PEX3, PGAM1, PJA1, PKP1, PLAAT3,
PLEKHA5, PLEKHJ1, PLK1, PLPBP, PODXL, POLD4, POLR2E, POLR2I, PON3, PPFIBP2, PPOX, PRAME, PRDX1, PRKDC, PSAP, PSENEN, PSG9, PSMB9, PTBP1, QPCT, RABEP2, RAD23B, RASSF2, RBMS1, RCC1,
RDH11, RFC2, RFTN1, RHOB, RIN2, RIOK3, RNASE4, RNF126, RPL28, RPL31, RPL36, RPL36AL, RRM1, RRM2, RTN1, RUBCNL, SC5D, SCD, SDC2, SEC62, SECISBP2L, SERBP1, SERPINB2, SERPINB5, SET,
SIDT2, SLC16A1, SLC1A4, SLC2A10, SLC2A5, SLC31A2, SLC37A4, SMARCD3, SMC1A, SMYD3, SOAT1, SORBS2, SPATS2L, SPON2, SRGN, SRSF1, SSBP2, SSR1, ST18, STAG2, STIP1, STX1A, SWAP70, SYNGR2, TAF10,
TAF1D, TBL1X, TCL1A, TCN1, TCP1, TES, TFAM, TFAP2A, TFDP1, TFRC, THBS1, THYN1, TICAM1, TJP1, TKT, TMED2, TMED9, TMEM100, TMEM176A, TMSB15A, TMX4, TNNC1, TNPO1, TNS3, TOMM20,
TP53, TPM4, TPSAB1, TPSB2, TRAF4, TRAPPC3, TRAPPC4, TRD, TRDV3, TRIM22, TRIP6, TUBA1A, TXN, TXNIP, TXNL4A, UBXN7, VDAC3, WDR1, WEE1, XPO7, YBX1, ZBTB20, ZFAND5, ZNF12, ZNF146,
ZNF281, ZNF91
